Gene set: AE-13-CX28_0.01uM
Species: Homo sapiens
Database: Harmonizome dataset NIBR DRUG-seq U2OS MoA Box Gene Expression Profiles
Description: Dose=0.01uM, Pevonedistat, NEDD8-Activating Enzyme (NAE) Inhibitors targeting NAE1, UBA3 (Novartis, 16720766)
Link: https://pubchem.ncbi.nlm.nih.gov/compound/16720766
Set type: drug perturbation
Association: gene-drug perturbation associations by differential expression of gene following drug perturbation
Measurement: gene expression by RNA-seq

Increased expression (5):
PGP, PPDPF, LPA, PITX1, SF3B6

Decreased expression (5):
RPS6KA4, WDR4, STK24, TMEM219, DLGAP3
